Organism: Homo sapiens
Source: Enrichr library LINCS L1000 Chem Pert Consensus Sigs
Set type: genes differentially expressed after treatment with a drug or compound
Resource: https://maayanlab.cloud/sigcom-lincs/#/Download

Up-regulated or higher (246):
GOLGA8A, POLG2, MFAP5, WASHC4, ANKRD49, CTSC, PIK3C2B, MRPL18, DDX18, FCGR2B, CFD, LIPT1, DOCK4, EIF4A1, ESPL1, ZFPM2, CHAC1, GRK5, ZKSCAN7, MFAP4, PRDX2, FKBP1B, TXNDC9, EIF5B, CCNE1,
RLN2, PDCD10, HOXB6, IL1R2, PTGIS, PELI1, MPC1, RGL1, PCNA, COL6A1, ZNF22, G0S2, SCGB2A2, GNAI1, EGR2, RAPGEF5, ARMCX1, STK39, DKK1, MEOX1, SERPING1, TLR4, DSE, F13A1, SLC31A2,
ISG15, FGFR2, SHB, FBLN2, IGF1, C7, THBS4, TMEM176A, BICC1, RGS5, CXCL14, WASF1, EEF1A2, KHDRBS3, SLBP, UNC50, PTPN13, THBS2, CENPE, ZBED2, LPAR1, SLCO4A1, TCP1, CCT5, RTN2,
RBP1, COL3A1, LY6E, CALML5, DHRS2, THY1, IFI27, IMP3, CYB5A, CDH11, PPIF, FA2H, PKIA, ALDH1A3, CRIP1, VCAM1, NPTX2, PXDN, MYRF, PUDP, SCGB2A1, HYOU1, FHL1, SMC1A, MT1E,
MMP2, NFATC3, AKAP12, DDX39A, METTL18, LAP3, FDX1, AOX1, POLR3K, CA2, VTCN1, TMEM70, CYB5R2, PDGFRA, TFPI2, DNTT, RFTN1, GULP1, PRPF4, FUT1, EEF1E1, DENND3, PEG3, ADGRL2, LGR4,
ZNF415, BCAR3, TWIST1, PDGFD, OXA1L, SCGB1D2, ELOVL4, CCL2, PPP2R1B, PEX3, TUBA3D, DUSP6, EXOSC4, EIF1AX, MAPK13, ALOX15B, MRPL15, VPS72, CPE, DCN, SLC35G2, SAP30, IL1R1, GATM, ADIRF,
RNASET2, KCTD12, CAVIN3, BGN, SSBP2, PLAAT3, GALNT6, PCLAF, ST6GALNAC5, TUBB2B, RARRES2, CCL4, L1CAM, RRM2, TFRC, RPS6KA2, SRM, CD22, SGCE, ACAT2, RECK, AIMP2, IMP4, ARNT2, OLFML3,
TIMM8B, ANK2, CILP, COLEC11, CDC20, POLE2, MGLL, BAALC, DUSP11, FRZB, ADGRG2, GOLM1, RABGGTB, STAR, CYCS, CD40, HMOX2, SLC38A1, ARHGAP29, CXCL12, HNRNPAB, DLK1, DCX, EFEMP1, NAT1,
HOXC10, LAMA2, DEPTOR, IFRD2, ESR1, PNO1, SLIT2, TMSB15A, SLC43A3, RASSF2, ORMDL2, JPT1, HOXB2, C1QB, SNX7, LSM5, RAB8A, NIT1, PTS, GPX1, EGR3, FASTKD3, TFAP2C, HOXC6, CCL8,
ZNF232, COX7A1, AURKB, RBM34, C1QA, ABCA8, LCMT2, TENT4A, FBLN5, IKZF1, TMEM176B, HGF, SC5D, GCH1, COMP, IFIT1, PAX5, RGS13, HSPA8, DDX21, LAMP5

Down-regulated or lower (244):
A1CF, ACP6, ACSL5, ACTN1, AGR2, AHCYL1, AK4, AKAP7, AKR1B10, AKR1C1, AKR1C2, AKR1C3, AKR7A2, ALDH3A1, ALDH3A2, ALDH6A1, AMACR, APOLD1, APOM, ATF3, ATP1A1, ATP6V1D, BAG3, BASP1, BCAS3,
BHLHE40, BMP4, BTG1, BTG2, CAPG, CARMIL1, CASC3, CASP10, CCL20, CD74, CDH1, CDH17, CDH3, CDKN1A, CEACAM5, CES1, CES3, CFB, CHPT1, CHST2, CKB, CLCN3, CLDN8, CLSTN1, COBL,
COL4A5, COL7A1, CTNNB1, CTSB, CXADR, CXCL1, CXCL13, CXCL2, CXCL3, CXCL5, CXCL8, DDIT4, DDX3Y, DNAJC7, DPM3, DSP, EFNB2, EHBP1L1, EHF, EIF1AY, ENO2, EPHA4, ERBB2, FABP1, FGFR3,
FLNA, FLOT1, FN1, FXYD3, G6PD, GAD1, GALC, GALNT12, GCLC, GDF15, GGT1, GJA1, GLUD1, GLUD2, GNA11, GPRC5A, GPX2, GRIA2, GSAP, GSTZ1, HACD1, HIRA, HMG20B, HPCAL1, HSPB1,
IGFBP3, IKBKE, IL2RG, IL7R, IPCEF1, ITGA3, IVNS1ABP, JCHAIN, JUNB, JUP, KAT2B, KDM5D, KIF5B, KLF5, KRT13, KRT15, KRT5, KYNU, LCN2, LEF1, LGALS2, LGR5, LSS, LTA4H, LTF,
LYN, MAGEA3, MAGEA6, MAOA, MAP7, MAST4, MBTPS1, MCTP1, MECOM, MED24, MICAL2, MLPH, MMP1, MMP12, MMP7, MMP9, MSRB2, MYCL, NAMPT, NBR1, NDRG1, NEBL, NEDD9, NELL2, NFATC4,
NPC2, NPTXR, NUPR1, NYNRIN, OLFM4, P4HA1, PAK1, PCK1, PCP4, PDZK1IP1, PEX6, PFKL, PI3, PIK3CB, PIP5K1B, PIR, PLA2G2A, PLAC8, PLOD2, PLPP1, PMEL, PODXL, PPM1H, PPOX, PRAME,
PRKCQ, PTGS2, RAB15, RAI14, RARRES1, RBL2, REG1A, RERE, RGS1, RNF128, RNF43, RPS4Y1, RPS6KA5, RUBCNL, S100A7, S100A8, S100A9, SAT1, SATB2, SCD, SCGB1A1, SERPINA1, SERPINA3, SERPINI1, SFN,
SH3BGRL, SIK1, SLAMF7, SLC26A2, SLC26A3, SLC27A2, SLC2A3, SLC4A4, SLC7A11, SLCO1B3, SNAP25, SORD, SPINK1, SPP1, ST6GALNAC2, STAT3, STC1, STK38L, SVIL, TAPBP, TARBP1, TBC1D4, TFF3, TGM2, TLK2,
TMEM158, TMPRSS2, TNFRSF17, TNFSF10, TOX3, TP63, TPSAB1, TPSB2, TRAF3IP2, TSC22D1, TTC3, TYR, UGDH, USP9Y, UTP14A, VSNL1, WIF1, WWOX, ZBTB38

Gene list: Roquinimex
